Set: BCKDK knockdown 96h A375
Species: Homo sapiens
Database: Enrichr library L1000 Kinase and GPCR Perturbations
Set type: genes differentially expressed after knockdown, knockout, mutation or overexpression of the named gene
Resource: https://clue.io/

Up-regulated or higher (300):
CDH8, RPL32, CCNK, CAMK1G, ASCL3, FMO2, RGS6, CNIH3, MNAT1, MUTYH, DAG1, NKX2-8, FHL3, MICAL3, ASPHD1, TCF20, SPIN1, RPL21, RRP12, HOXC13, DICER1, CHRNA10, CACTIN, PCDHGA8, MCCC1,
ABCB11, TMEM238L, HES2, FCF1, DNAI2, PRSS2, SNX17, RHCG, SLC22A2, RAB27A, ACKR2, IQSEC2, SLC8B1, UTP11, CDK13, BAG5, RPL17, CRKL, MYB, DNTT, P2RX2, DUSP7, RPS2P45, ADAT1, MYCT1,
CSTF2, MAP4, PCDHA3, CEP162, NUP205, WWC1, TASOR2, MCM3AP, SSBP2, PRDM14, INCENP, PBRM1, SSTR1, ADGRF1, PHIP, ZNF614, DENND1C, RBM28, EIF3M, SGTA, HNRNPA3, GPR3, ELP5, DNAJC16, CXCL2,
PXDC1, CD80, BAG1, RAP1GAP, MTRF1L, ATP11B, SIX5, ADAM8, C12orf43, CXCR2, KHDRBS2, GNL3LP1, RBMXL2, SEMA5A, SMNDC1, RPL28, ALG13, ATXN3, GTSE1, FASTKD2, PSG7, HIF3A, TAF7, MEX3C, USB1,
MFN1, DCK, PUM3, PTPN13, TM2D3, PARP1, PDCD11, PCDH1, DIMT1, C2orf42, RANGAP1, OR7A17, KIF2A, BRF1, GYS2, USP7, SLC22A7, MTMR9, TJP1, STAM2, HERC2, KDM4D, ZNF154, RRAGD, AIFM1,
ATG12, NBR2, LIN37, MRPS11, HIRA, EIF5A2, NOTCH3, EPHB1, RBM10, NCF4, RRP9, ITIH3, AKAP13, ANXA2P3, TAAR5, ZFP30, PDHX, FLCN, DMC1, CASP2, CKAP5, POU6F1, CACNG5, DPP3, RS1,
PLA2G2E, MFSD12, FOXO4, ATG10, RASAL2, MED17, KEL, ACAD10, RBM4, TAF1D, LOC646934, PES1, VPS53, PRKRIP1, THPO, KCNAB3, HR44, CLIP1, CROCCP3, GPT, DCAF7, ATF7IP, BHLHE40, CAPN3, ZMYM1,
SLC11A1, P3H1, HNRNPM, FLI1, ECSIT, BAIAP2, FN3K, TMUB2, NRDE2, DDX42, TMEM209, MT4, POLR1C, HAND1, RRP8, NCR2, NR2C2, SH2D3C, SRSF1, PKP2, MYC, CYP2A7P1, RASGRP2, XRCC6, COX6A2,
RBM48, PODNL1, HOXD12, ANKHD1, CYRIB, ZNF212, CPED1, SLC16A8, ZBED4, ROPN1B, FETUB, KLHL21, AGRP, LTB4R, GPLD1, KMT2D, ACADS, RNASEH1, TTC4, GHRHR, XRCC2, NOP14-AS1, DSN1, CFAP46, BMP3,
ATP8B3, ZFAND5, EAPP, CCT8, GFOD1, TRABD, FTO, TIMELESS, TRMT1L, MARK3, ZNF672, RPL9, MAP7D3, TEX28, ATXN10, SLC12A7, GEMIN2, MGC2752, CD209, LRRFIP2, KDM5A, AHI1, TKFC, GDF11, PAK4,
ATP13A2, CTIF, TEX10, MTA1, C22orf46P, HMBOX1, CNR2, PUS7, LRRC36, RPS15, DRD1, TTLL12, HEMK2, NPHP4, ADAMTS7, FPR2, SCRIB, ADTRP, REG1CP, SCN5A, CHEK2, BICD2, BLTP3B, ARPP21, PIGB,
ATP13A3, KRT36, RARS1, EGR1, GABRB2, NF2, MIEF1, EZH2, ZNF589, OR2H2, IQCB1, NUP58, RECQL5, BTBD7, RANBP1, BTG4, DRD5, MCPH1, LMO1, S100A5, FOXE3, ARFRP1, RBM26, DET1, TEX13B

Down-regulated or lower (300):
ABCD1, ABHD14A, ABI1, ADAM11, ADCY10, AGMAT, AGPAT1, AGTR2, AIPL1, AIRE, ALKBH4, ANAPC13, APOBEC3G, APOD, AQP6, ARG2, ARHGEF5, ARR3, ART1, ATP1B2, ATP5IF1, AVPR1B, B4GALT3, BAIAP3, BCAP29,
BCS1L, BLCAP, BLMH, BLTP1, BMP1, BRD7, BRS3, C11orf68, C2CD5, C6orf47, CAMK2A, CAPN10, CAPN6, CAPZB, CASKIN2, CCDC33, CCDC91, CDC25A, CDC25C, CDKN2C, CEACAM21, CHRD, CHRNB4, CILP, CISD1,
CLCA1, CLSPN, CLSTN1, COPA, COPS7B, CRHR2, CRX, CSDE1, CSRNP3, CTDSPL, CTSL, CYP7B1, DCLK2, DCUN1D4, DIPK2B, DKFZP434A062, DNAJB6, DNASE1L2, DUS2, DVL2, ECHS1, EEF1A1, EFCAB14, EHMT1, EIF1,
EIF4EBP2, EMC1, ERI3, EVI2A, EVI2B, FAM153A, FAM30A, FAT1, FBXO34, FGF5, FGF7, FRS2, GFRA4, GGPS1, GIP, GLB1, GLUD1, GMEB1, GMNN, GNG11, GOLGA2P5, GOSR2, GPC5, GPR31, GPR45,
GPRIN2, GRIA3, GRIA4, GRIN2B, GRK2, GRM2, GRM7, GRM8, GRWD1, GSR, GSS, GTF2A1, GUCA1B, GUCY1A2, H2BC6, H2BC9, H4C5, HACD3, HACL2, HAUS7, HAVCR1, HEXA, HIP1R, HMGCS1, HOXA2,
HOXA4, HRH3, HTR6, HYDIN, HYI, IFI30, IFNA10, IFNA16, IGHG1, IGLV4-60, ING4, IPO8, ITGAE, ITGB5, ITIH4, KCNE5, KCNH2, KCNIP2, KCTD9, KIR3DS1, KLK2, KRT19P2, KRT32, LCOR, LGALS14,
LOC100128640, LOC100131532, LOC100499177, LSS, LYZL6, MAGEA10, MAP6D1, MAST1, MED9, MIA2, MINPP1, MLN, MMP2, MPZL1, MRM2, MRPL33, MRPS10, MRPS14, MTMR2, MTNR1B, MUS81, NANS, NCS1, NDUFA2, NDUFAF5,
NECAB3, NEFM, NELL1, NENF, NEUROD4, NOVA1, NR0B2, NRXN1, OAS3, OCA2, OLIG2, ONECUT1, OR10J1, OR2F1, OR7E156P, PAH, PAK1IP1, PAM, PARM1, PARVB, PAX3, PCDHA2, PCYT1B, PDCD2, PHLDB1,
PIGC, PIGQ, PIN1P1, PKLR, PLA2G4A, PLEKHB2, PLOD3, PLXNA3, PLXNB1, PMFBP1, PNPLA2, POLDIP2, POM121L9P, PPFIA2, PRODH2, PRR34, PSMB9, PTPN21, PTPRJ, RASL11B, RBL2, RGS17, ROS1, RPA2, RPL13A,
RPL27, RPS26, RPS3A, RPS6KA1, RRP15, S100A6, SCAND2P, SCCPDH, SCNN1G, SCP2, SEMA7A, SH3GLB2, SIGLEC8, SLC19A3, SLC30A5, SLC35D2, SLC35F2, SLC35F5, SLC38A10, SLCO2B1, SMIM2, SMOX, SNAP23, SNAP25, SOX12,
SPCS1, SRGAP3, SSH3, SSR1, SSX1, STARD3, STAT2, STUB1, SULT4A1, SYNDIG1, TAF5, TAS2R1, TBX5, TES, THBS3, THUMPD2, TIMM9, TLK1, TMCO1, TMEM140, TMEM214, TMEM248, TMEM50A, TMEM80, TMPRSS3,
TP73, TPGS2, TPP1, TREX2, TRH, TRIM21, TRIM66, TRPM3, TTC39A, TUBA1B, UBE2L3, UBE2L6, UBOX5, UBXN4, VCX2, WDR45, WSCD1, YWHAH-AS1, ZBTB44, ZFPL1, ZNF221, ZNF3, ZNF334, ZNF816, ZNF821
